# Genes Down-Regulated In Nicotinamide Treated STHdhQ111 Vs Control GSE129143

Organism: Homo sapiens
Source: Enrichr library HDSigDB Human 2021
Set type: gene signatures collected for Huntington's disease research
Resource: https://www.hdinhd.org/

Genes (859):
ZFP91, IBTK, KCTD20, GOSR1, SBF2, ABCB7, DDB1, MTOR, AMOTL1, DYSF, ZBTB6, NIN, KLHDC10, FLNA, MBNL3, EPB41, RAB3GAP1, DST, CBX5, UBR5, PDS5B, ABCA3, BCOR, ANLN, PIK3CA,
LRP1, TLN1, HEATR5A, DOCK7, NCAPD3, NUP205, ZCCHC14, FBXO38, PDPK1, UEVLD, TPP2, SERAC1, PRKD3, GPAM, OTUD4, WASHC4, MYO1C, MTR, ZIK1, FRYL, CHD4, PDPR, TTF2, SEPTIN8, RPTOR,
SOCS7, NOTCH2, NUP160, CHD1, IGF2R, PPIP5K1, WWP1, ARHGEF12, AKAP11, PSME4, RAPGEF1, SPAG9, ERC1, MECP2, ZXDC, RIF1, CAPRIN1, CPLANE1, SMAD4, AQR, TRRAP, RC3H1, ARRB1, UBR7, JMJD1C,
LRBA, SPIDR, UGGT1, ZNF664, USP34, PKP4, ANKRD52, AP2B1, TIGAR, SLAIN2, SUPT6H, GBF1, MTMR2, CASP8AP2, NR2C2, ADNP2, ZNF318, ACACA, RPS6KA2, MYO9B, MTMR4, ELF4, UGGT2, TRAPPC8, EP300,
ERCC6L2, PCYT1A, ALG10B, LMBRD2, VPS35, ZNF280B, DAG1, SYNE3, ATXN1L, OPA1, MACF1, CHMP4C, ZHX3, ITGA6, TLR4, UBR4, AAK1, MTCL2, USP54, HECTD1, TNKS2, ZDHHC5, AFF1, TUT4, AZIN1,
NPLOC4, NUP153, WDR7, AGO2, USP6NL, DYNC1H1, ZC3H7B, SBF1, PACS2, USP9X, JAK2, VPS13B, EPN2, ANKRD26, MAST2, FEM1B, BCR, SCAF8, LPGAT1, AHI1, F8, ARFGEF1, ARSB, ARID2, TLK1,
KLHL9, SNX27, FAM171B, BBS9, PHC3, EIF4B, KIF24, HSPA13, ITPRIPL2, STAT6, POLA1, SAMD8, WASHC5, TMEM245, KIF14, POFUT1, MYOF, MOB1A, VPS13C, MAN1B1, FAM120C, NEMP1, NDST1, GAK, KDM5A,
CDYL, CSTF2, KPNB1, SENP1, NCOA6, SRPRA, APLP2, TIAM1, CYFIP1, TNKS, AHCTF1, TCF24, ARNT, ARHGAP5, GABPA, C1GALT1, SPECC1L, RPS6KA3, XPO7, ATM, CACUL1, USP32, MTMR9, DOCK1, RALGAPB,
ABCA2, LY75-CD302, UTRN, DSP, FLNC, JMY, UBN1, MRTFB, CDON, CDK13, CLCN5, NEK7, GLYR1, DMXL1, AFDN, EFR3A, RAPGEF6, STRN, ATG2B, GALC, MAP3K1, CCNY, HERC2, GOLGA3, ZDHHC2,
KDM3B, GCC1, MBTPS1, FHIP2A, AGPS, LOXL4, NEO1, SFMBT1, ULK2, ZZEF1, VPS41, VPS13D, PHKB, FNDC3B, TNPO1, ABL2, PSMD2, CLEC16A, TBC1D14, APH1B, RAB43, TMEM127, ARID1B, MYO5A, GLT8D2,
TRPM7, RPA1, MYO6, MANBA, CEP104, TAF2, USO1, ROCK2, PAIP2B, USP9Y, LIN54, EP400, KAT6A, ERI1, KPNA6, BCORL1, RPGRIP1L, CTDSP2, PDPK2P, NUP98, ECPAS, WNK1, MSL3, KIF3C, SCAPER,
FERMT2, NHLRC2, XPO1, HS2ST1, ME2, MAP1A, ANAPC1, FASN, HCFC1, BDP1, UBE3A, JADE1, SUN1, WDFY3, HDAC6, DPP8, DENND5B, BACE1, LCOR, MINDY2, PPFIA1, ANO6, UBA1, WDR62, TFDP2,
ZNF91, INSIG2, GTF3C4, SPG11, FAXC, SCYL2, PPP4R1, CNOT1, KIF16B, ZDHHC21, OSBPL11, ARFGEF2, TRPC4AP, ERLIN2, WASHC2C, EDEM1, DLG5, B4GALT6, TSTD2, TRAPPC11, VPS8, KNTC1, PIK3CB, PARD3, SBNO1,
PHF3, GLCE, CHML, AP2A2, TEP1, VIRMA, ATRNL1, UBQLN1, PTGFRN, IL1RAP, PTPRF, NEK1, ZNF292, DENND4C, LIMD1, MAN1A2, ICMT, DGKD, HIP1, SMARCC1, CCNE2, INPPL1, RCOR1, ZHX1, REEP3,
SEC16A, TBCD, SFT2D2, RBSN, TRIM37, ASH1L, RAB5B, PUM2, MYO18A, PARD3B, AP1B1, EDEM3, ADD1, NCAPD2, CDAN1, MCM2, RALGAPA2, MFAP3, SOS2, SMCR8, CRK, FLNB, BIRC6, ADAM17, LPIN2,
PLXNB2, FANCD2, ELP1, KIF11, ZNF507, FZD5, CPNE3, ERC2, TMPPE, DUSP11, STAG2, NIPBL, KNL1, FAM120A, C2CD3, ZNF99, CTDSPL2, DOCK9, ABHD2, PPP6R3, EIF2AK3, SACM1L, MAP3K2, FZD6, PPM1L,
BAZ2A, SGPL1, TANC1, BPTF, ABCC5, ZBED4, SLC12A6, SLC25A46, CLASP1, POU2F1, HIVEP1, RANBP17, TRIP12, ATP2B1, ATRN, HAUS6, PPTC7, GALNT1, ARHGAP31, RPRD2, GBE1, SETD7, GFPT1, ELMOD2, MTMR3,
KIF5B, NBEA, DPY19L4, ATL3, AGL, PATJ, DOP1A, IRGQ, RREB1, ATP10D, NCAPG2, MYH10, TBC1D9, SLC60A1, SHTN1, ARHGEF11, FBXO10, DIP2C, SLC41A2, IQGAP3, POLR2A, FAM168B, DICER1, ATP7A, CHD9,
KDM5C, RIC1, TTBK2, PRPF8, IRS1, LMTK2, TBC1D8B, TAF1, ITSN2, PLD1, STX17, MIER1, CELF1, ABCA5, PTK2, SPEN, ZNF382, NCOA1, PBRM1, STK24, SPTAN1, DEPDC5, EXOC2, DDX6, ITCH,
KANK1, RANBP2, ESCO1, CAMSAP2, MON2, TRAPPC10, FAM91A1, ANKIB1, SUZ12, AVL9, PITPNB, SERINC5, CPD, PTPN11, OTUD7B, LRIG2, SEL1L, ATP9B, ANKRD44, IPO9, CDC50A, ATP6V1A, MTMR12, KIF1B, LUZP1,
NCOA2, CEP128, ATP6V0A2, STARD4, APPL1, USP6, ETS1, PRR14L, PCNX1, CEP350, HIPK2, FBN1, UBXN2A, CDS2, ATP13A3, NCOR1, PCYOX1, MARCHF6, ZNF493, DNAJC5, RUBCN, HIPK1, PARG, RAB11FIP3, CPSF6,
STIM1, SETX, UBE4B, ITSN1, SLC9A6, PRKACB, RAB3GAP2, ADAM10, AHNAK, SLC36A4, ARHGEF5, AFF4, CAB39, TJP1, CAND1, HMBOX1, FAM20B, STON1-GTF2A1L, RFC1, ADCY3, PAFAH1B1, PKD1, XPO5, TET3, XRN2,
NEDD1, GSK3B, SNX30, ASXL2, TBC1D1, ITGA3, NF2, TOPBP1, TBC1D15, KDM2A, ZC3HAV1L, WASHC2A, ARHGAP35, SNX19, MCM9, PARVA, PTPN21, NT5DC3, ZNF106, HERC1, GPALPP1, KIDINS220, DENND4A, ARHGEF17, NSD1,
SECISBP2L, MTMR6, USP24, SYNJ1, GAS2L3, LIG3, CCDC186, AAR2, TAF1L, RABGAP1, SH3RF1, TNRC6C, DDI2, UHMK1, NYNRIN, IQGAP1, TUBGCP5, GLG1, LARP4, CROT, SMCHD1, EAF1, SLF2, AKT3, PRPF4,
ITGB1, UBE3B, CHD8, ZNF236, SYNE2, FUBP3, PTPRD, GXYLT1, STON1, KDM5D, BTBD7, EPG5, TICRR, TADA2B, MIDEAS, KIF13A, RBM15B, ADCY9, NFRKB, AP4E1, DNMT1, PRRC2B, PCNT, DDR2, NEK9,
CLCN3, ZNF880, GTF3C3, NSD2, SNRNP200, TBC1D20, INSR, ZNF652, ARIH1, CGNL1, EIF4EBP2, EXOC6B, CTR9, RASAL2, SLC30A4, PHF8, NCKAP1, PCM1, KLHL11, TMEM131, ITFG1, MIMS1, ZBTB33, TGFBRAP1, CLINT1,
CAMSAP1, PTBP3, ESPL1, MED13L, COPA, ESYT2, ZNF148, PANK3, FANCM, HUWE1, UBAP2L, CRKL, ARHGAP12, ATP2A2, TNS3, CERT1, MED14, MAPK14, PDZD8, EIF4G2, BCL2L13, ZFYVE16, SPECC1, PIGQ, LAMC1,
TSC1, PTPN3, DHX9, COA5, SRCAP, TXNDC16, DIP2B, LRRK2, UBE3C, CUL4B, ACO1, ARHGAP21, MED13, LTN1, ATAD2, DCBLD2, FARP2, RAB31, CCDC93, GNL3L, PI4KA, PRKAA1, WDR81, ST7L, XRN1,
PLEKHA8P1, UBR1, USP38, OGA, RBM41, MPDZ, ETV3, XPNPEP3, GARRE1, BMPR2, BBX, HECTD4, NF1, CEMIP2, KAT2B, OSBPL8, QSER1, YTHDC2, GAPVD1, PDCD6IP, MAP3K3, PGGT1B, INO80D, CRYBG3, ZMYM4,
BAZ1B, TNRC6B, SLK, ZNF208, OXSM, TAOK1, KLHL20, SYNE1, GNPAT, NPHP1, AKAP12, XPR1, HIPK3, USP45, RP2, PYGB, ALG10, DCAF7, TOX4, PDS5A, ZNF107, NSD3, BPNT2, SLC35G1, LRP12,
VKORC1L1, PIK3C3, WDR48, ANKHD1, DIP2A, VWA8, POLE, RAD54L2, RCAN3, ITPR3, TUBGCP6, CUL5, DNAJC13, ALMS1, WDR33, USP31, CDC42BPA, KIAA0232, TGOLN2, CDK12, PLXNA2, CLTC, FRS2, USF3, SPTBN1,
SOCS4, ABHD5, ZNF729, CYTH3, OGFOD1, KIF13B, ANTXR2, CERK, RLF, ZNF704, ATP11A, STAG1, CHP1, APC, CEP170, SLC71A2, OXSR1, KPNA1, HTT, MTMR1, CHM, ZNF780A, EFTUD2, RBL1, CMTM4,
WDR47, GLS, GABPB2, HDLBP, LY75, EEA1, ADD3, SH3PXD2A, SORBS1, SACS, ZNF600, SYNRG, DENND5A, BACH1, DSTYK, INTS3, FBXW11, ANKRD17, BAHCC1, HEATR5B, MAP3K7, ALS2, NCOA3, FKBP15, PKN2,
HIF1AN, FNIP1, PCDHGC3, PIP4K2B, PLAGL2, CKAP5, TMED8, VCPIP1, CDKL2, CLOCK, SLX4, ZC3H12C, PIK3C2A, ALDH3A2, ANKHD1-EIF4EBP3, RAP1GDS1, LYST, DDHD2, ZYG11B, AGO1, NBAS, DOCK5, PEAK1, PRRG4, KIF3B,
POLR3B, SLC39A9, GPD1L, PAK2, NPAT, PLEKHG3, PLEKHA8, UBA2, DCAF1

Study: GSE129143
